BRD-A25088322_-666_VCAP_6.0_h_10.0_um
Homo sapiens, Harmonizome dataset LINCS L1000 CMAP Signatures of Differentially Expressed Genes for Small Molecules

Set type: small molecule perturbation
Association: gene-small molecule associations by differential expression of gene following small molecule perturbation
Measurement: gene expression by L1000 assay

Increased expression (23):
- 1060P11.3
- ANPEP (alanyl aminopeptidase, membrane)
- CPD (carboxypeptidase D)
- DNAJB1 (DnaJ heat shock protein family (Hsp40) member B1)
- FGB (fibrinogen beta chain)
- HMOX1 (heme oxygenase 1)
- HSPA1A (heat shock protein family A (Hsp70) member 1A)
- HSPA6 (heat shock protein family A (Hsp70) member 6)
- HTATIP2 (HIV-1 Tat interactive protein 2)
- IRX5 (iroquois homeobox 5)
- LAPTM4B (lysosomal protein transmembrane 4 beta)
- LGALS3 (galectin 3)
- MYO1B (myosin IB)
- NAMPT (nicotinamide phosphoribosyltransferase)
- NGRN (neugrin, neurite outgrowth associated)
- NRIP1 (nuclear receptor interacting protein 1)
- PDGFC (platelet derived growth factor C)
- PLEKHB1 (pleckstrin homology domain containing B1)
- SERPINH1 (serpin family H member 1)
- SLC7A11 (solute carrier family 7 member 11)
- SOX4 (SRY-box transcription factor 4)
- TIMP3 (TIMP metallopeptidase inhibitor 3)
- TXNRD1 (thioredoxin reductase 1)

Decreased expression (10):
- PTGDS (prostaglandin D2 synthase)
- FILIP1L (filamin A interacting protein 1 like)
- MYH11 (myosin heavy chain 11)
- VIM (vimentin)
- TLR4 (toll like receptor 4)
- C7 (complement C7)
- HDAC9 (histone deacetylase 9)
- EIF5A (eukaryotic translation initiation factor 5A)
- TCF4 (transcription factor 4)
- RGS5 (regulator of G protein signaling 5)
